Organism: Homo sapiens
Source: Enrichr library LINCS L1000 Chem Pert
Set type: genes differentially expressed after treatment with a drug or compound
Resource: https://clue.io/

Up-regulated or higher (70):
ABI2, ABO, ACO2, ACOX1, ACTB, ADCY3, ADGRE5, ALDH18A1, ANK1, AP2S1, ASB6, ATF2, AVIL, BTBD3, CA4, CALU, CAPN1, CAPN10, CCDC91, CCNF, CLEC4A, CNOT3, CNOT8, CRYZ, CWC25,
CYP3A43, DECR2, DHRS2, DKFZP434A062, DPT, EAF2, FUBP1, GART, GCAT, GGA1, GPX1, GRK6, HDAC6, HFE, HK1, IFI44L, IL16, INPP5K, IPO7, ITGA2B, JAG2, KCNMA1, KIAA0753, LOX, NOSIP,
NPHS1, NPHS2, NR0B1, NR0B2, NRXN2, OR7E47P, PLEKHH3, POU4F2, PPID, RELB, SLC35F2, SPICE1, SYK, TAPBPL, TESK1, TMEM50A, ZNF821, ZNF83, ZNF862, ZNF91

Down-regulated or lower (40):
- ADGRV1 (adhesion G protein-coupled receptor V1)
- OGT (O-linked N-acetylglucosamine (GlcNAc) transferase)
- CORIN (corin, serine peptidase)
- DUSP6 (dual specificity phosphatase 6)
- CPOX (coproporphyrinogen oxidase)
- MRPL19 (mitochondrial ribosomal protein L19)
- GATA3 (GATA binding protein 3)
- CNDP2 (carnosine dipeptidase 2)
- CRTAP (cartilage associated protein)
- ASS1 (argininosuccinate synthase 1)
- URI1 (URI1 prefoldin like chaperone)
- PDLIM1 (PDZ and LIM domain 1)
- HPRT1 (hypoxanthine phosphoribosyltransferase 1)
- H6PD (hexose-6-phosphate dehydrogenase/glucose 1-dehydrogenase)
- ALOX5 (arachidonate 5-lipoxygenase)
- HNRNPH2 (heterogeneous nuclear ribonucleoprotein H2)
- TIMM9 (translocase of inner mitochondrial membrane 9)
- RASA1 (RAS p21 protein activator 1)
- DPY19L2P2 (DPY19L2 pseudogene 2)
- KNOP1 (lysine rich nucleolar protein 1)
- AKR1C1 (aldo-keto reductase family 1 member C1)
- INAVA (innate immunity activator)
- CEP135 (centrosomal protein 135)
- HLA-B (major histocompatibility complex, class I, B)
- ADH5 (alcohol dehydrogenase 5 (class III), chi polypeptide)
- EED (embryonic ectoderm development)
- VCAN (versican)
- GOSR1 (golgi SNAP receptor complex member 1)
- FUBP3 (far upstream element binding protein 3)
- FRS3 (fibroblast growth factor receptor substrate 3)
- SPDL1 (spindle apparatus coiled-coil protein 1)
- CD320 (CD320 molecule)
- PARM1 (prostate androgen-regulated mucin-like protein 1)
- FOXO1 (forkhead box O1)
- CPNE6 (copine 6)
- CCDC92 (coiled-coil domain containing 92)
- ADAMTS8 (ADAM metallopeptidase with thrombospondin type 1 motif 8)
- RGS10 (regulator of G protein signaling 10)
- LHFPL6 (LHFPL tetraspan subfamily member 6)
- NFIB (nuclear factor I B)

Gene list: CPC006 THP1 6H-pi 103 hydrochloride-11.1
